Organism: Homo sapiens
Source: Harmonizome dataset LINCS L1000 CMAP Signatures of Differentially Expressed Genes for Small Molecules
Set type: small molecule perturbation
Association: gene-small molecule associations by differential expression of gene following small molecule perturbation
Measurement: gene expression by L1000 assay

Increased expression (25):
MEIS1 WIF1 ALDH5A1 ATP2B1 OAT PSENEN FOSB MSN 1060P11.3 EIF2S3 WNT5A NT5DC2 SPINK2 ALDH3A2 IGFBP7 IGFBP2 ATP6V0E2 LAGE3 NPDC1 TPGS2 TSPAN4 IFI6 IGF2BP2 PSPH TMEM47

Decreased expression (78):
ADO, ARID4B, AURKA, BAMBI, BTG2, C6orf62, CANT1, CD24, CDC20, CDC25A, CEBPB, CEBPZ, CITED2, CKS2, CLP1, CXCL14, DDIT4, DKK1, DLK1, DNAJB1, DUSP5, ENC1, F2RL1, FASTKD5, FILIP1L,
GABPB1, GATA2, GATA3, GPM6B, GTF2B, HERPUD1, HES1, HSPA8, ID1, ID2, ID3, IER5, INHBB, JADE2, KLF5, KPNA2, KRT14, KRT19, LCN2, LTF, MAPK6, MAT2A, MMP7, MMP9, MS4A3,
MYC, NET1, NUP62, NXT1, PLIN2, PLK2, PPIF, PPM1D, RAP2B, RARRES1, RBM15, RET, RNF139, S100A2, S100A8, S100A9, SLC30A1, SLC38A2, SLC39A14, SLPI, SOX4, SPATA2, TBPL1, TIPARP, TXNIP,
UAP1, UBE2S, USP1

Gene set: BRD-K19220233_JNK-9L_SKBR3_3_h_3.33_um
